# CHID1

Organism: Homo sapiens
Source: CM4AI KOLF21J CRISPRi Gene Perturbation Atlas, Harmonizome

Up-regulated genes (249):
NOP56, PMEL, RASGRF1, SREK1IP1, ALG10B, GLT6D1, MIOX, FFAR1, H2BC15, C22orf42, TNFRSF19, EPHB3, STMND1, TMPRSS12, FBXL8, VAX2, CCDC178, IFI16, APBB1IP, PLAG1, RHO, HES3, EIF4E1B, ZAR1, SDR9C7,
CYP19A1, KDM6A, TNN, FBN3, ITGBL1, TGM4, SIX6, SCNN1B, KCTD21, KCNK4, AVPR1A, ASCL3, CSRP3, PMIS2, SPATA4, KLK6, NOX1, CTSS, PARL, SPEM1, TMEM278, IFNLR1, CLDN34, TMEM92, C1orf53,
LYN, DEFB135, MAGI2, EXOC3L2, LOC124900192, ANKRD55, SHCBP1L, PLK5, MS4A18, XKR3, FUT6, MUC22, PCOLCE, OR52N5, IL2RA, GJA5, ADNP, SPDYE8, GCM1, KRT15, PLEKHG7, APOL6, TRIM55, RSPO3, CHI3L2,
CCL2, AOC1, DZIP3, FRG2C, RNASE11, SAMD7, SMYD1, GOLGA8R, ZNF20, SERTM2, BRIP1, ZNF503, RSPH4A, SPACA4, OTUD6B, SLC6A17, ACKR1, SCART1, ANXA1, PRR23A, GABBR2, BARX2, TP53, TRAM2, TMEM14A,
COX8C, CLEC20A, AANAT, GPR84, MIP, SYF2, PIGW, TBPL2, GALR3, OR56A3, RGPD4, VTN, PLGLB1, ZIC4, ST18, GOLGA8N, PCDHB6, PCDHB12, TTC34, CSF3, CALCA, BCO1, SPDEF, LRRC43, CEACAM8,
MBD1, POLD4, HLCS, MSX1, PRIM2, ISM2, PNMA5, TLR9, SLC35G1, DQX1, SIGLEC11, CDK6, SUGP1, IKBKB, C10orf62, CGB7, HRH4, AMER2, ASB4, BOLA2, ZNF98, FAM110D, TP53AIP1, ACTMAP, GH1,
GAD1, NPBWR1, TRPC5, GRM8, PRSS21, ATP13A5, ETV3L, GABARAPL1, AMOTL2, ADAMTSL5, CHST5, ZNF107, AKNAD1, BIRC3, C7orf57, LBX2, BDH1, UNC13B, ENTPD3, SRD5A2, CYP2D6, CSF1R, GRAP2, OXR1, ENPP7,
CTXND2, CST1, LOC107986837, GSC, SNX31, LRRC72, MS4A15, ZNF132, CCDC40, PPM1G, EMX2, DAW1, GDF9, OTUD6A, CLCNKA, CLEC2L, ZCCHC12, LMOD2, NDUFA12, OSBPL10, SP100, LOC124901449, CHD3, UQCC4, ABI1,
HCAR1, SLC22A7, H2BC21, NOX3, MISP, PTPRC, CA6, HSD11B2, KLHL31, SFTPB, MS4A5, GLUL, CCNI2, LKAAEAR1, OR10G3, B4GALNT1, SOCS7, CYP4B1, JAM2, SERPINC1, OSR1, THPO, VSIR, ALOX5AP, NUTM2D,
WEE2, NRROS, MON1A, BMP3, NR5A1, SLC22A10, PLCD4, CELF3, CDC7, OR56B1, FAM81B, CXCR2, P2RX2, GPR52, CLEC4G, CAPRIN1, TRPV6, TNR, NMUR2, SAMD11, EDN3, SLC7A4, ABCB11, HTRA4
